Set: CPC011 A549 24H-loteprednol-10.0
Species: Homo sapiens
Database: Enrichr library LINCS L1000 Chem Pert
Set type: genes differentially expressed after treatment with a drug or compound
Resource: https://clue.io/

Up-regulated or higher (77):
ABCD3, ABI2, ACAA2, ADAM28, ADH5, ADRA2A, ADRA2B, ADRB3, AHCYL2, APBA1, APOBEC3A, APOBEC3B, ARFIP1, ARHGEF18, ARID5B, ASB4, ATF4, ATP2B1, ATP6V0E1, AURKA, BAIAP3, BCAP29, BFAR, BMP10, BMP7,
BTBD2, BUB1, C1orf35, C6orf47, CADM4, CCDC144A, CCHCR1, CD58, CLDN15, CLDN18, CRISP1, CRTAP, CUL5, CYP1A2, CYP51A1, CYTH1, DDR2, DEFB4A, DHRS2, DPH2, DPYD, DRD1, DSCR4, EPOR, ERG28,
FBXO9, FLT1, FRZB, HADHB, HK1, ITGB4, KIAA0894, LAP3, LGI1, MISP, NOL3, NTRK2, PCBD1, PLS1, PRB1, PSMC6, RAB3GAP1, RASGRF1, SLC5A6, SMYD3, SOX11, TATDN2, TEF, TNK2, TRIM13,
USP14, ZNF813

Down-regulated or lower (57):
- FAM149A (family with sequence similarity 149 member A)
- CYP3A43 (cytochrome P450 family 3 subfamily A member 43)
- LAG3 (lymphocyte activating 3)
- TMEM50A (transmembrane protein 50A)
- ZNF79 (zinc finger protein 79)
- BRD3OS (BRD3 opposite strand)
- PROS1 (protein S)
- IGFALS (insulin like growth factor binding protein acid labile subunit)
- ZRSR2 (zinc finger CCCH-type, RNA binding motif and serine/arginine rich 2)
- BTN2A2 (butyrophilin subfamily 2 member A2)
- ZP2 (zona pellucida glycoprotein 2)
- EPHB2 (EPH receptor B2)
- MPP3 (MAGUK p55 scaffold protein 3)
- ZNF93 (zinc finger protein 93)
- KRT31 (keratin 31)
- AGXT (alanine--glyoxylate aminotransferase)
- ALX3 (ALX homeobox 3)
- ZPBP (zona pellucida binding protein)
- PRPF4 (pre-mRNA splicing tri-snRNP complex factor PRPF4)
- NOS3 (nitric oxide synthase 3)
- PRPF18 (pre-mRNA processing factor 18)
- ERBB2 (erb-b2 receptor tyrosine kinase 2)
- DBH (dopamine beta-hydroxylase)
- ZNHIT2 (zinc finger HIT-type containing 2)
- ZNHIT1 (zinc finger HIT-type containing 1)
- GPRASP3 (G protein-coupled receptor associated sorting protein family member 3)
- POLR1HASP (POLR1H antisense, pseudogene)
- CDKN2D (cyclin dependent kinase inhibitor 2D)
- AKT1 (AKT serine/threonine kinase 1)
- ARHGAP35 (Rho GTPase activating protein 35)
- PTPRC (protein tyrosine phosphatase receptor type C)
- BSPRY (B-box and SPRY domain containing)
- CALU (calumenin)
- ATP6V1D (ATPase H+ transporting V1 subunit D)
- ZSCAN12 (zinc finger and SCAN domain containing 12)
- ZNF839 (zinc finger protein 839)
- ABCA6 (ATP binding cassette subfamily A member 6)
- ZNF84 (zinc finger protein 84)
- NPR2 (natriuretic peptide receptor 2)
- DOCK9 (dedicator of cytokinesis 9)
- BEX4 (brain expressed X-linked 4)
- CARMIL1 (capping protein regulator and myosin 1 linker 1)
- CDK16 (cyclin dependent kinase 16)
- ZNRF4 (zinc and ring finger 4)
- EIF4EBP1 (eukaryotic translation initiation factor 4E binding protein 1)
- EML3 (EMAP like 3)
- ZNHIT6 (zinc finger HIT-type containing 6)
- NPC1 (NPC intracellular cholesterol transporter 1)
- ABCA5 (ATP binding cassette subfamily A member 5)
- ZYX (zyxin)
- KCNJ12 (potassium inwardly rectifying channel subfamily J member 12)
- AGPAT3 (1-acylglycerol-3-phosphate O-acyltransferase 3)
- ZNF783 (zinc finger protein 783)
- AGPAT4 (1-acylglycerol-3-phosphate O-acyltransferase 4)
- AKR1C1 (aldo-keto reductase family 1 member C1)
- SH3BP5 (SH3 domain binding protein 5)
- MAN2B1 (mannosidase alpha class 2B member 1)
